Organism: Homo sapiens
Source: Enrichr library LINCS L1000 Chem Pert
Set type: genes differentially expressed after treatment with a drug or compound
Resource: https://clue.io/

Up-regulated or higher (31):
LOXL1 GCAT ERG BABAM2 SPR IDH2 ERBB3 AFM PRKAR1B FYN ASAP3 TP53BP2 ERG28 PLA2G15 CALM1 CNOT8 FIS1 C6orf62 PRKAR1A SLC35A1 GPATCH8 GAA CPNE3 NIBAN1 LMF2
ANGPTL2 CHST3 ATP6V0E1 CEP85 CENPN ADCY2

Down-regulated or lower (44):
- HLA-DRA (major histocompatibility complex, class II, DR alpha)
- DTNA (dystrobrevin alpha)
- TBC1D1 (TBC1 domain family member 1)
- PHKA1 (phosphorylase kinase regulatory subunit alpha 1)
- RFPL2 (ret finger protein like 2)
- NR0B2 (nuclear receptor subfamily 0 group B member 2)
- ECPAS (Ecm29 proteasome adaptor and scaffold)
- MPZL1 (myelin protein zero like 1)
- CPD (carboxypeptidase D)
- BCLAF1 (BCL2 associated transcription factor 1)
- KIAA0319L (KIAA0319 like)
- CARD10 (caspase recruitment domain family member 10)
- RUSF1 (RUS family member 1)
- CDC27 (cell division cycle 27)
- SOS2 (SOS Ras/Rho guanine nucleotide exchange factor 2)
- COPS8 (COP9 signalosome subunit 8)
- PLXDC1 (plexin domain containing 1)
- ABCD3 (ATP binding cassette subfamily D member 3)
- PPP1R14B (protein phosphatase 1 regulatory inhibitor subunit 14B)
- NPR1 (natriuretic peptide receptor 1)
- IGFALS (insulin like growth factor binding protein acid labile subunit)
- TEAD3 (TEA domain transcription factor 3)
- BNIP3 (BCL2 interacting protein 3)
- CLEC1B (C-type lectin domain family 1 member B)
- CDK16 (cyclin dependent kinase 16)
- LOC644450
- ALDH9A1 (aldehyde dehydrogenase 9 family member A1)
- NPRL3 (NPR3 like, GATOR1 complex subunit)
- USP15 (ubiquitin specific peptidase 15)
- ALDOA (aldolase, fructose-bisphosphate A)
- PLEKHH3 (pleckstrin homology, MyTH4 and FERM domain containing H3)
- HTR2C (5-hydroxytryptamine receptor 2C)
- HMOX1 (heme oxygenase 1)
- ABHD6 (abhydrolase domain containing 6, acylglycerol lipase)
- GJB3 (gap junction protein beta 3)
- CCDC30 (coiled-coil domain containing 30)
- NR0B1 (nuclear receptor subfamily 0 group B member 1)
- ABCC6 (ATP binding cassette subfamily C member 6)
- SHTN1 (shootin 1)
- HAVCR1 (hepatitis A virus cellular receptor 1)
- OGDH (oxoglutarate dehydrogenase)
- CYBB (cytochrome b-245 beta chain)
- PLCE1 (phospholipase C epsilon 1)
- COPS7B (COP9 signalosome subunit 7B)

Gene set: CPC013 SKB 24H-c3393m50-10.0
